CPC014 ASC 24H-BRD-K97764662-10.0
Homo sapiens, Enrichr library LINCS L1000 Chem Pert

Set type: genes differentially expressed after treatment with a drug or compound
Resource: https://clue.io/

Up-regulated or higher (24):
AIF1, ANGPT2, ANXA2P2, ARL2BP, BAZ2A, CAPNS1, CAPRIN1, CCDC33, CCDC40, CD84, CPS1, DHRS7, EIF3G, FAM53B, FUT9, GPR161, H2AZ2, HFE, IDH1, ITGB5, ITGB6, KCNS3, MYO1F, PAN2

Down-regulated or lower (8):
ZNF395, BDH2, NPRL3, CLOCK, PYGL, ZNF148, TRPM3, NALF2
